Organism: Homo sapiens
Source: Harmonizome dataset Tahoe Therapeutics Tahoe 100M Perturbation Atlas
Set type: drug perturbation
Association: gene-drug perturbation associations by differential expression of gene following drug perturbation
Measurement: gene expression by RNA-seq

Increased expression (100):
- HSP90B1 (heat shock protein 90 beta family member 1)
- HSPA5 (heat shock protein family A (Hsp70) member 5)
- GOLGA4 (golgin A4)
- NAMPT (nicotinamide phosphoribosyltransferase)
- HSP90AB1 (heat shock protein 90 alpha family class B member 1)
- FTL (ferritin light chain)
- FAM13A (family with sequence similarity 13 member A)
- NPM1 (nucleophosmin 1)
- PABPC1 (poly(A) binding protein cytoplasmic 1)
- CXCL8 (C-X-C motif chemokine ligand 8)
- PTMA (prothymosin alpha)
- COXFA4L3 (cytochrome c oxidase associated subunit FA4L3)
- EIF1 (eukaryotic translation initiation factor 1)
- MT2A (metallothionein 2A)
- HSPD1 (heat shock protein family D (Hsp60) member 1)
- CANX (calnexin)
- PCBP2 (poly(rC) binding protein 2)
- BASP1 (brain abundant membrane attached signal protein 1)
- OGA (O-GlcNAcase)
- ELL2 (elongation factor for RNA polymerase II 2)
- KDM3A (lysine demethylase 3A)
- YBX3 (Y-box binding protein 3)
- YBX1 (Y-box binding protein 1)
- RPL23 (ribosomal protein L23)
- RPL12 (ribosomal protein L12)
- KDM2A (lysine demethylase 2A)
- FHIP1A (FHF complex subunit HOOK interacting protein 1A)
- ANXA1 (annexin A1)
- RB1CC1 (RB1 inducible coiled-coil 1)
- SRP54 (signal recognition particle 54)
- ERO1A (endoplasmic reticulum oxidoreductase 1 alpha)
- RPLP0 (ribosomal protein lateral stalk subunit P0)
- PRRC2C (proline rich coiled-coil 2C)
- PDIA3 (protein disulfide isomerase family A member 3)
- AKAP9 (A-kinase anchoring protein 9)
- YME1L1 (YME1 like 1 ATPase)
- SPAG9 (sperm associated antigen 9)
- RPS8 (ribosomal protein S8)
- SOD2 (superoxide dismutase 2)
- RIOK3 (RIO kinase 3)
- RPL7 (ribosomal protein L7)
- RPLP1 (ribosomal protein lateral stalk subunit P1)
- FBXL13 (F-box and leucine rich repeat protein 13)
- PDIA4 (protein disulfide isomerase family A member 4)
- BNIP3 (BCL2 interacting protein 3)
- ALCAM (activated leukocyte cell adhesion molecule)
- CLINT1 (clathrin interactor 1)
- NAP1L1 (nucleosome assembly protein 1 like 1)
- ATP13A3 (ATPase 13A3)
- CSDE1 (cold shock domain containing E1)
- KIF5B (kinesin family member 5B)
- MXI1 (MAX interactor 1, dimerization protein)
- HNRNPA1 (heterogeneous nuclear ribonucleoprotein A1)
- TAF1D (TATA-box binding protein associated factor, RNA polymerase I subunit D)
- BIRC3 (baculoviral IAP repeat containing 3)
- UGCG (UDP-glucose ceramide glucosyltransferase)
- DSCAM (DS cell adhesion molecule)
- COG5 (component of oligomeric golgi complex 5)
- RAB8B (RAB8B, member RAS oncogene family)
- CLEC1B (C-type lectin domain family 1 member B)
- SUCO (SUN domain containing ossification factor)
- RNF145 (ring finger protein 145)
- UBA6 (ubiquitin like modifier activating enzyme 6)
- SH3KBP1 (SH3 domain containing kinase binding protein 1)
- RPL31 (ribosomal protein L31)
- P4HA1 (prolyl 4-hydroxylase subunit alpha 1)
- RBM39 (RNA binding motif protein 39)
- USP3 (ubiquitin specific peptidase 3)
- RPL17-C18orf32 (RPL17-C18orf32 readthrough)
- ENO1 (enolase 1)
- CXCL5 (C-X-C motif chemokine ligand 5)
- KMT2C (lysine methyltransferase 2C)
- RLF (RLF zinc finger)
- HILPDA (hypoxia inducible lipid droplet associated)
- ZNF292 (zinc finger protein 292)
- UBR5 (ubiquitin protein ligase E3 component n-recognin 5)
- PIK3C2A (phosphatidylinositol-4-phosphate 3-kinase catalytic subunit type 2 alpha)
- SLMAP (sarcolemma associated protein)
- PLOD2 (procollagen-lysine,2-oxoglutarate 5-dioxygenase 2)
- SEC23A (SEC23 homolog A, COPII component)
- ZEB1 (zinc finger E-box binding homeobox 1)
- ARRDC3 (arrestin domain containing 3)
- TPR (translocated promoter region, nuclear basket protein)
- KLF6 (KLF transcription factor 6)
- GDI2 (GDP dissociation inhibitor 2)
- CHD1 (chromodomain helicase DNA binding protein 1)
- BLZF1 (basic leucine zipper nuclear factor 1)
- RPS6 (ribosomal protein S6)
- TRA2A (transformer 2 alpha homolog)
- XPO1 (exportin 1)
- MYOF (myoferlin)
- PDK3 (pyruvate dehydrogenase kinase 3)
- SERINC1 (serine incorporator 1)
- SREK1 (splicing regulatory glutamic acid and lysine rich protein 1)
- MINDY2 (MINDY lysine 48 deubiquitinase 2)
- PPP2R5E (protein phosphatase 2 regulatory subunit B'epsilon)
- HNRNPDL (heterogeneous nuclear ribonucleoprotein D like)
- TGFB2 (transforming growth factor beta 2)
- RPL19 (ribosomal protein L19)
- CTNND1 (catenin delta 1)

Decreased expression (100):
FN1, PDE4D, ITPR1, CAMK1D, CDH13, HMGA2, DPYD, GRB10, NRG1, AGAP1, TMSB10, SDK1, PITPNC1, TIMP1, IGFBP3, GLCCI1, PSD3, APBB2, FAM20C, ANTXR2, MTSS1, NRP1, LOX, PTPN12, AKAP13,
NHS, MAGI2, TFPI2, MAML3, ABCA1, MSRB3, NPAS2, CDK14, SERPINE2, GLIS3, P4HB, RAI14, RABGEF1, MEF2A, CLMP, SYT1, ITGA2, NDRG1, RAD51B, OSMR, COL7A1, LRMDA, EXT1, FBN1, CUX1,
DST, OXR1, PKM, IL1B, ETV6, SRGAP1, TRPS1, PAPPA, ZNF804A, ENO2, ITGB3, PHLDA1, MECOM, PRKCA, DIP2C, IMMP2L, MAP4K4, TEAD1, IFI44L, VEGFA, TIMP3, PRRX1, ADAMTS6, LRRFIP1, PRSS23,
NUMB, SMAD3, ATXN1, VRK2, STC1, ZMYND8, CDCP1, STAT1, PMEPA1, ATG7, SEPTIN9, IFI6, EGR1, GPC6, TMEM165, SEMA3A, ENOSF1, WLS, GALNT18, SLC6A6, NCOR2, SIPA1L1, RNF213, KCNMA1, MACF1

Set: Loperamide (hydrochloride)_NCI-H1792
Loperamide (hydrochloride) perturbation in NCI-H1792 cell line (Tahoe Therapeutics)
